Silenced gene: MPHOSPH10
Species: Homo sapiens
Database: CM4AI KOLF21J CRISPRi Gene Perturbation Atlas, Harmonizome

Up-regulated genes (348):
AAGAB, ABCA10, ABI3BP, ACAN, ADGRG1, AGBL3, AIM2, AKR7A3, ALK, ALKAL1, ALKBH4, ALOX12B, ANKFN1, ANXA1, APBB1IP, AQP4, ARHGDIG, ARHGEF33, ARIH1, ART3, ASB2, ASCC1, ATP2B2, BAAT, BAIAP3,
BCLAF3, BCO2, BGLAP, BGN, BHLHA15, BNIPL, BRICD5, C16orf54, C19orf44, C1orf116, C1orf141, C1orf167, C1QL2, C1QL3, C2orf66, C2orf80, C5orf58, C9orf152, CABCOCO1, CACHD1, CACNA1F, CACNA1G, CAPN9, CARMIL3, CBLN1,
CCK, CCM2, CCND2, CD5, CDC123, CDHR2, CDX4, CELSR3, CFAP100, CFAP126, CFAP141, CFAP418, CFAP44, CHRNA10, CHST12, CLCN1, CLDN9, CMKLR1, CNR2, CNTN6, CNTNAP4, COLEC10, COMMD3, COQ4, CRAMP1,
CUBN, CYGB, DCP2, DDX59, DENND5B, DGAT2, DGKG, DNAJB7, DNAJC5G, DOCK5, DOK3, DOK7, DPP8, DRC10, DRICH1, DSCC1, ELF4, EPHA1, ERVW-1, EXOC6B, EYA4, F11, F5, FAM107A, FAM24B,
FAM78A, FBLL1, FCN3, FGD3, FLNC, FMN1, FNDC11, GAB3, GABRB3, GAD1, GFM1, GFY, GGACT, GHRL, GJB3, GLB1L2, GLT8D1, GLYCTK, GMFG, GNAT1, GPNMB, GPR139, GRM1, H2BC18, H3-7,
HCN2, HEY1, HLF, HTR1A, HYOU1, IER3IP1, IFI6, IFT46, IFT70A, IKZF3, IMPG1, ISM2, ITIH4, ITPRID2, KCNE4, KCNH1, KCNH3, KCNJ10, KCNJ6, KCNS1, KCTD21, KCTD4, KIAA0513, KIAA0753, KIAA2013,
KIF13B, KLHDC1, KLHL18, KRT222, LAMA4, LAMP1, LDAH, LGALS1, LGALS9, LMO1, LMOD1, LOC124900192, LOC124906010, LPIN3, LRG1, LRRC27, LRRIQ1, MAP1LC3B2, MAP3K12, MAP6D1, MARS2, MCM2, MEOX2, MLIP, MLN,
MMS22L, MPL, MS4A4A, MSX1, NAA80, NBPF14, NCKIPSD, NECAB2, NFIA, NKPD1, NME6, NPFF, NPIPA7, NTMT2, NTS, NUP62, NXPH3, OPRM1, OR14A16, OR1M1, OR52A5, OR52H1, OSMR, OVCH1, PAPOLB,
PCDH19, PCDH9, PCDHA1, PCDHA12, PCDHGA11, PCDHGA8, PDE4A, PDE7A, PEAK3, PFKFB1, PGBD4, PGRMC2, PIP4P2, PKD1L2, PKD2L1, PKHD1L1, PLA2G4B, PLB1, PLCD3, PLCZ1, PLK5, PNCK, PNMA3, PPP1R14C, PRDM6,
PRLR, PROKR2, PROM2, PTGFR, PTH2, PTPRN, RAB25, RAB27B, RAB41, RAG1, RALBP1, RAMP1, REC114, REEP2, RFESD, RFTN1, RGL2, RGPD6, RHOBTB2, RIBC1, RIPOR2, RNF128, RNF130, RNF133, RNF214,
RNFT1, RPA4, RRH, RTL10, RUNDC3A, SAXO3, SDC4, SEMG1, SERPINI2, SERTAD1, SGSH, SH2D2A, SIRT2, SLA2, SLC12A1, SLC26A4, SLC2A9, SLC5A7, SLC71A1, SLC7A10, SLC9B1, SLIT1, SMAD4, SMARCE1, SMIM38,
SNAPC4, SNTB1, SOCS1, SPARCL1, SPATA32, SPATA9, SPATC1L, SPDYE2B, SPMIP10, STAT4, STEAP4, SULT1A2, SUMO4, SUSD5, SYNPO, SYTL5, TAC1, TAFA1, TBX19, TBX22, TDRD12, TECTA, TGFB2, TGM1, TIA1,
TIPIN, TLN1, TMC8, TMED6, TMEM132E, TMEM175, TMEM184A, TMEM191C, TMEM229A, TMEM238L, TMPRSS15, TMPRSS6, TNMD, TNN, TP53BP2, TPPP, TRPC5OS, TRPM1, TRPV5, TSHR, TSHZ1, TTC6, TTLL11, UFSP1, UPK1A,
UPK3B, VAMP8, VENTX, WDR49, WDR72, XG, YAF2, YPEL4, ZC2HC1B, ZCCHC24, ZDHHC11B, ZNF155, ZNF222, ZNF398, ZNF441, ZNF471, ZNF497, ZNF524, ZNF541, ZNF750, ZNF77, ZNF92, ZSCAN29
